# AZD-8055_RKO

Organism: Homo sapiens
Source: Harmonizome dataset Tahoe Therapeutics Tahoe 100M Perturbation Atlas
Set type: drug perturbation
Association: gene-drug perturbation associations by differential expression of gene following drug perturbation
Measurement: gene expression by RNA-seq

AZD-8055 perturbation in RKO cell line (Tahoe Therapeutics)

Increased expression (100):
- PABPC1 (poly(A) binding protein cytoplasmic 1)
- ACTG1 (actin gamma 1)
- HSP90B1 (heat shock protein 90 beta family member 1)
- ITGB1 (integrin subunit beta 1)
- EXT1 (exostosin glycosyltransferase 1)
- ZEB1 (zinc finger E-box binding homeobox 1)
- ABL2 (ABL proto-oncogene 2, non-receptor tyrosine kinase)
- JMJD1C (jumonji domain containing 1C)
- SGMS2 (sphingomyelin synthase 2)
- HSPA5 (heat shock protein family A (Hsp70) member 5)
- EEF2 (eukaryotic translation elongation factor 2)
- HDAC9 (histone deacetylase 9)
- RPL7 (ribosomal protein L7)
- FRMD6 (FERM domain containing 6)
- GAPDH (glyceraldehyde-3-phosphate dehydrogenase)
- HSP90AB1 (heat shock protein 90 alpha family class B member 1)
- EEF1A1 (eukaryotic translation elongation factor 1 alpha 1)
- NPM1 (nucleophosmin 1)
- RPS2 (ribosomal protein S2)
- HSPA9 (heat shock protein family A (Hsp70) member 9)
- SERPINE1 (serpin family E member 1)
- ZSWIM6 (zinc finger SWIM-type containing 6)
- ARHGAP22 (Rho GTPase activating protein 22)
- ASAP2 (ArfGAP with SH3 domain, ankyrin repeat and PH domain 2)
- RUNX1 (RUNX family transcription factor 1)
- KMT2E (lysine methyltransferase 2E (inactive))
- MCL1 (MCL1 apoptosis regulator, BCL2 family member)
- RPL3 (ribosomal protein L3)
- POTEF (POTE ankyrin domain family member F)
- SAMD4A (sterile alpha motif domain containing 4A)
- CLTC (clathrin heavy chain)
- SET (SET nuclear proto-oncogene)
- VPS13B (vacuolar protein sorting 13 homolog B)
- RCOR1 (REST corepressor 1)
- RPL12 (ribosomal protein L12)
- MAST4 (microtubule associated serine/threonine kinase family member 4)
- HSPA8 (heat shock protein family A (Hsp70) member 8)
- SPTAN1 (spectrin alpha, non-erythrocytic 1)
- SETX (senataxin)
- CREB5 (cAMP responsive element binding protein 5)
- ETS1 (ETS proto-oncogene 1, transcription factor)
- NAV3 (neuron navigator 3)
- AGO2 (argonaute RISC catalytic component 2)
- LOC112694756 (uncharaterized LOC112694756)
- ELL2 (elongation factor for RNA polymerase II 2)
- STC1 (stanniocalcin 1)
- CD68 (CD68 molecule)
- ERO1A (endoplasmic reticulum oxidoreductase 1 alpha)
- EIF1 (eukaryotic translation initiation factor 1)
- GFPT2 (glutamine--fructose-6-phosphate transaminase 2)
- YWHAZ (tyrosine 3-monooxygenase/tryptophan 5-monooxygenase activation protein zeta)
- NFAT5 (nuclear factor of activated T cells 5)
- APLP2 (amyloid beta precursor like protein 2)
- RPL8 (ribosomal protein L8)
- RABGEF1 (RAB guanine nucleotide exchange factor 1)
- RPS18 (ribosomal protein S18)
- USP34 (ubiquitin specific peptidase 34)
- CD44 (CD44 molecule (IN blood group))
- TMF1 (TATA element modulatory factor 1)
- MDM2 (MDM2 proto-oncogene)
- PSME4 (proteasome activator subunit 4)
- RASA2 (RAS p21 protein activator 2)
- HIVEP2 (HIVEP zinc finger 2)
- CORO1C (coronin 1C)
- IGF2BP2 (insulin like growth factor 2 mRNA binding protein 2)
- PAPOLA (poly(A) polymerase alpha)
- BRD2 (bromodomain containing 2)
- GOLGA4 (golgin A4)
- GLRX (glutaredoxin)
- CALU (calumenin)
- RB1CC1 (RB1 inducible coiled-coil 1)
- CAPRIN2 (caprin family member 2)
- TRAM1 (translocation associated membrane protein 1)
- RPS6 (ribosomal protein S6)
- TNFRSF10D (TNF receptor superfamily member 10d)
- UBC (ubiquitin C)
- ARIH1 (ariadne RBR E3 ubiquitin protein ligase 1)
- PPP1R15A (protein phosphatase 1 regulatory subunit 15A)
- SRRM2 (serine/arginine repetitive matrix 2)
- ZBTB38 (zinc finger and BTB domain containing 38)
- P4HB (prolyl 4-hydroxylase subunit beta)
- MCTP1 (multiple C2 and transmembrane domain containing 1)
- ENO1 (enolase 1)
- ENTPD7 (ectonucleoside triphosphate diphosphohydrolase 7)
- SEMA3A (semaphorin 3A)
- KPNA4 (karyopherin subunit alpha 4)
- RPLP0 (ribosomal protein lateral stalk subunit P0)
- HNRNPA1 (heterogeneous nuclear ribonucleoprotein A1)
- TUT7 (terminal uridylyl transferase 7)
- KTN1 (kinectin 1)
- RACK1 (receptor for activated C kinase 1)
- RPL7A (ribosomal protein L7a)
- CSNK1A1 (casein kinase 1 alpha 1)
- NUP58 (nucleoporin 58)
- PTPN1 (protein tyrosine phosphatase non-receptor type 1)
- BNIP3L (BCL2 interacting protein 3 like)
- RPL32 (ribosomal protein L32)
- AKAP12 (A-kinase anchoring protein 12)
- CANX (calnexin)
- FNIP1 (folliculin interacting protein 1)

Decreased expression (100):
FLNB, DLC1, MT2A, RBPJ, BNC2, IFI16, LPP, TTR, CALD1, MTAP, RAD51B, SAMD12, PBX3, SUPT3H, ADAMTS6, MMAB, HMGA2, ARHGEF28, RAB3IP, SMURF2, ANK2, TRIO, RIGI, ZBTB20, FHIT,
NAV2, KRR1, DIAPH3, SP100, CCDC91, IMMP2L, CUX1, EXOC4, CDK6, ERC1, HNRNPD, PHC2, ALCAM, SCD, RPL35A, ITPR3, DDAH1, TBC1D5, DIAPH2, SPIDR, NFIA, DENND1A, NSD2, SMYD3, COL27A1,
MAML3, ASPH, WWOX, GALNT18, TRIM56, FAF1, CNTLN, NAP1L1, BZW1, SRPK2, ITPR1, SLC44A1, CACNA2D1, TRMT11, MROH1, RNF169, PNPT1, SCMH1, FOXP1, MSI2, PLSCR1, PKP4, RNF220, STAU2, ZC3H12B,
TCF12, RFX7, ANTXR2, RPS24, RERE, NF1, CAST, RNF213, TBL1XR1, ADAMTSL1, CEP250, PPA2, SUCLG2, MAP3K5, ANXA2, KPNB1, DDX17, PLEKHA5, AOPEP, MTHFD1L, FRAS1, GPHN, BACE2, AEBP2, GNB1
